Organism: Homo sapiens
Source: Harmonizome dataset LINCS L1000 CMAP CRISPR Knockout Consensus Signatures
Set type: gene perturbation
Association: gene-gene associations by differential expression of gene A following perturbation of gene B
Measurement: gene expression by L1000 assay

Increased expression (249):
S100A8, KRT7, S100A9, KRT5, MAP7, KRT14, SLPI, MAGEA3, HSPB1, DNAJA3, KRT6A, ADD3, EIF2S3, KRT6B, PITX3, TM4SF1, EIF5, CXCL8, CD59, ANXA1, ALCAM, CA2, MAL, IFI27, S100A2,
SPRR3, FOLR1, EIF5A, AQP3, ADM, SGCE, TACSTD2, SPRR1B, GATM, VCAM1, PEA15, KLK10, XIC, ATP6V1C1, DNAJC6, CLDN10, KRT13, NTRK2, PI3, BBOX1, SAT1, FGFR3, KRT17, HMGCS2, CXCL10,
EMX2, SERPINA1, S100A7, S100A12, KRT16, GJA1, TFPI, THBS2, MUC16, MCL1, FAM171A1, FMO1, AQP1, GLTP, BEX3, DRC9, H2AC6, CSRP3, EHF, H2BC5, SLC39A8, HSP90AA1, ADAMTS1, PLS3, ARHGEF3,
MBOAT2, KLK6, SPRR1A, ETHE1, ADIRF, ERAP2, RHCG, RELB, RAB29, BCL2A1, AGPS, MEIS1, MT1F, ERGIC2, TRIM29, DLST, NEAT1, LEPROT, BAX, CTSD, ELANE, KLK7, EFHD1, LIMS1, RBM34,
OPTN, ID3, HEY1, MT1G, RCAN1, WIPI1, DNAJB9, GALNT1, HSPD1, SERPINB2, CA12, RGCC, PRSS21, BICC1, KLF2, CTTN, SPRR2B, EMP1, SLC17A5, CDC42, KRAS, GABRP, GADD45A, PDIA3, ZBED2,
KCNJ15, SERPINB5, SWAP70, MNAT1, PFDN6, FOXG1, FOXC1, SCGB2A1, FXYD3, GOLT1B, NCALD, ISG20, KLF6, TFRC, CLDND1, FNDC3B, CALB1, DAD1, IFIH1, B2M, RGS4, HBD, POLR2I, TNFSF10, PLAU,
SLC31A2, SH3GLB1, THBS1, DAXX, MYO1C, TSPAN5, CXCL12, MARCKS, RRAGD, LCN2, LRRC17, PIP5K1A, CLIC5, SQOR, UQCRH, NMRK1, CANX, UPK1B, PRTN3, CYB5R4, TCEAL9, SKAP2, NEBL, PPP1R15A, DSG3,
KPNA4, ITGA6, KLF5, MBD2, REXO2, TSC22D1, PDLIM2, AK4, COL11A1, XPO7, SLC27A2, CD58, LRRC8D, NT5E, NDUFB5, TRAM1, HTRA1, TMOD3, RC3H2, DDX21, SELENOT, FAM107A, ADAM12, LOX, SGK1,
EMC3, CAST, BTG3, LARP6, SLC35A3, IVNS1ABP, MICB, ITCH, ANGPT1, RRS1, MAX, TMED9, FCGR3B, TPM4, WWC1, RIPK2, COMMD3, ABHD5, SERPINI1, BTF3P11, RTCA, ELL2, RAP1B, FZD6, SAMD9,
ECM1, AUTS2, YIPF5, FPR1, AP1S1, ELF5, DKK1, DBT, GRB7, KLK5, SSR3, ELOVL1, MT1H, RFTN1, CCNC, TMEM59, DHRS2, NAB1, MAT2B, GLUD2, NRN1, PCDH9, JUNB, UBE2H

Decreased expression (249):
LSM5, RPS4Y1, DES, KDM5D, APOD, SERPINF1, CHRDL1, NELL2, TMSB15A, FBXO11, FXYD6, PLA2G2A, NEFH, DEGS1, GSTT1, EIF1AY, FASN, OLFM1, HLA-DQA1, LPCAT1, TTC39A, EGR2, CCND2, ADO, PLA1A,
CNPY3, MGP, SYNM, CYP1B1, SORBS1, ACTC1, CPE, CCL19, ACTG2, AZGP1, RARRES2, DDX3Y, CUX2, MATN2, ALDH1A2, PLN, DPT, LGALS3BP, PAGE4, REEP1, MLPH, SLC5A6, NCAPD3, THBS4, AGR2,
DKFZP586I1420, CALCA, AOC3, PDLIM3, SMTN, SLC37A4, PRDX2, ZBTB18, SPON2, HLA-DPA1, MYH11, FBLN1, KCND3, DCHS1, ATP1A2, MFAP4, RTN2, LGALS13, KLK2, MAGED1, AKAP7, ARMCX1, VWA1, RAMP1, VEGFA,
CHKB, NBEA, IMPA2, MAOA, EEF1A2, TFF3, ATP2A2, RBPMS, FIS1, CKM, FHOD3, IGFBP1, AVL9, TMX4, PTN, PTPRE, NPTX2, CD81, SLC25A6, LGR5, KLK3, ITGA7, MMP3, RGS5, ARG2,
ACTA1, SEPTIN10, GNA11, KCNK3, SNX7, REG1A, TARDBP, SLIT2, ZCCHC24, KANK2, CRISPLD2, SYBU, MICAL1, CCL21, ABCC3, RERE, REG3A, CYP3A5, IGF1, LGR4, MSMB, RAB20, HSPB8, FHL1, CNN1,
PRKCB, LYZ, SETBP1, H2AX, CRLF1, VAMP1, TRRAP, GPX3, KLHL41, CFD, PCP4, NCAM1, CEBPA, BAHCC1, BPIFA1, PYGM, PYCARD, SLC39A6, NTS, HMGB3, MICU2, AKR1B1, ACP3, BCHE, TBL1X,
OSR2, SIDT2, GYG2, CEP15, PLCB3, FKBP9, TGFB3, ADAM9, TFF1, ASPN, GRK5, ELOVL5, SPRY1, AKR1C2, C14orf132, ARID1A, C7, PFDN4, A2M, ALDH2, SLC24A3, SERPINB6, ADGRG2, CDC42EP4, MAT2A,
KCNN2, GLB1L2, CD99, FXYD1, TNNC2, IRF8, FOXF1, SUN1, KLHDC2, DCLK1, CAPN6, RLN1, ACADVL, MCM5, AURKB, GABBR1, ISYNA1, NUDT9, PTP4A3, CAMK1, PRKAR1A, CLGN, TIMP1, TBX3, TACC2,
TAGLN, PLCH1, PGC, MICALL2, HSD11B1, KIAA0930, IRS2, ACACA, GREB1, ADIPOQ, GLA, OPN3, CASQ2, ABCB6, TGM2, TMEM35A, ZBED1, EVL, GTF3C1, SCUBE2, PNKP, SNRNP200, LGALS4, NBL1, GRB14,
EFNB2, FGL2, ELN, PIMREG, CILP, TRAPPC4, EIF3B, ITM2A, CES1, CYP2A6, CDH1, FOXM1, TMEM158, GOLM1, SPARCL1, REG1B, MTARC1, PLD3, PLPP3, GPRC5C, FCER2, FGF14, USP13, SGCG

Set: ENPP3
ectonucleotide pyrophosphatase/phosphodiesterase 3. The protein encoded by this gene belongs to a series of ectoenzymes that are involved in hydrolysis of extracellular nucleotides. These ectoenzymes possess ATPase and ATP pyrophosphatase activities and are type II transmembrane proteins. Expression of the related rat mRNA has been found in a subset of immature glial cells and in the alimentary tract. The corresponding rat protein has been detected in the pancreas, small intestine, colon, and liver. The human mRNA is expressed in glioma cells, prostate, and uterus. Expression of the human protein has been detected in uterus, basophils, and mast cells. [provided by RefSeq, Jul 2008] (NCBI Entrez Gene Database, 5169)
Link: https://ncbi.nlm.nih.gov/gene/5169
